Methylthiouracil_LS 180
Homo sapiens, Harmonizome dataset Tahoe Therapeutics Tahoe 100M Perturbation Atlas

Methylthiouracil perturbation in LS 180 cell line (Tahoe Therapeutics)

Set type: drug perturbation
Association: gene-drug perturbation associations by differential expression of gene following drug perturbation
Measurement: gene expression by RNA-seq

Increased expression (100):
- ITGA6 (integrin subunit alpha 6)
- TXNIP (thioredoxin interacting protein)
- KRT8 (keratin 8)
- EZR (ezrin)
- SPTBN1 (spectrin beta, non-erythrocytic 1)
- FAT1 (FAT atypical cadherin 1)
- VEGFA (vascular endothelial growth factor A)
- GPRC5A (G protein-coupled receptor class C group 5 member A)
- PABPC1 (poly(A) binding protein cytoplasmic 1)
- NDRG1 (N-myc downstream regulated 1)
- FOS (Fos proto-oncogene, AP-1 transcription factor subunit)
- ANXA1 (annexin A1)
- ASPH (aspartate beta-hydroxylase)
- POTEF (POTE ankyrin domain family member F)
- MUC6 (mucin 6, oligomeric mucus/gel-forming (gene/pseudogene))
- GAPDH (glyceraldehyde-3-phosphate dehydrogenase)
- SLC38A2 (solute carrier family 38 member 2)
- ANXA2 (annexin A2)
- CEMIP (cell migration inducing hyaluronidase 1)
- EEF2 (eukaryotic translation elongation factor 2)
- KRT18 (keratin 18)
- MBNL1 (muscleblind like splicing regulator 1)
- LDHA (lactate dehydrogenase A)
- SLC2A1 (solute carrier family 2 member 1)
- FLNB (filamin B)
- ATP2B1 (ATPase plasma membrane Ca2+ transporting 1)
- AFF1 (ALF transcription elongation factor 1)
- B2M (beta-2-microglobulin)
- LAMA4 (laminin subunit alpha 4)
- DSPP (dentin sialophosphoprotein)
- PKM (pyruvate kinase M1/2)
- P4HB (prolyl 4-hydroxylase subunit beta)
- CALR (calreticulin)
- P4HA1 (prolyl 4-hydroxylase subunit alpha 1)
- MACF1 (microtubule actin crosslinking factor 1)
- TPM3 (tropomyosin 3)
- HSP90AB1 (heat shock protein 90 alpha family class B member 1)
- EMP1 (epithelial membrane protein 1)
- MYH9 (myosin heavy chain 9)
- DDIT4 (DNA damage inducible transcript 4)
- EEF1A1 (eukaryotic translation elongation factor 1 alpha 1)
- PHLDA1 (pleckstrin homology like domain family A member 1)
- SLC7A11 (solute carrier family 7 member 11)
- CCNY (cyclin Y)
- ENO1 (enolase 1)
- GREB1L (GREB1 like retinoic acid receptor coactivator)
- GMDS (GDP-mannose 4,6-dehydratase)
- ERRFI1 (ERBB receptor feedback inhibitor 1)
- MBNL2 (muscleblind like splicing regulator 2)
- SPTAN1 (spectrin alpha, non-erythrocytic 1)
- WAC (WW domain containing adaptor with coiled-coil)
- AGAP1 (ArfGAP with GTPase domain, ankyrin repeat and PH domain 1)
- LMO7 (LIM domain 7)
- HSP90AA1 (heat shock protein 90 alpha family class A member 1)
- ITPRID2 (ITPR interacting domain containing 2)
- GAREM1 (GRB2 associated regulator of MAPK1 subtype 1)
- RCOR1 (REST corepressor 1)
- DSCAM (DS cell adhesion molecule)
- BRD2 (bromodomain containing 2)
- MED13L (mediator complex subunit 13L)
- VMP1 (vacuole membrane protein 1)
- TNFRSF10B (TNF receptor superfamily member 10b)
- DSTN (destrin, actin depolymerizing factor)
- MYO5B (myosin VB)
- SETD5 (SET domain containing 5)
- TES (testin LIM domain protein)
- MAML3 (mastermind like transcriptional coactivator 3)
- HERPUD1 (homocysteine inducible ER protein with ubiquitin like domain 1)
- MCL1 (MCL1 apoptosis regulator, BCL2 family member)
- ANXA11 (annexin A11)
- VCL (vinculin)
- BNIP3L (BCL2 interacting protein 3 like)
- PGK1 (phosphoglycerate kinase 1)
- PICALM (phosphatidylinositol binding clathrin assembly protein)
- LOC102724023 (glutamine amidotransferase class 1 domain containing 3B)
- ATXN1 (ataxin 1)
- DNAJC3 (DnaJ heat shock protein family (Hsp40) member C3)
- ZFAND3 (zinc finger AN1-type containing 3)
- EPHA2 (EPH receptor A2)
- AKAP13 (A-kinase anchoring protein 13)
- ALCAM (activated leukocyte cell adhesion molecule)
- JUN (Jun proto-oncogene, AP-1 transcription factor subunit)
- GRIN2B (glutamate ionotropic receptor NMDA type subunit 2B)
- TCF7L2 (transcription factor 7 like 2)
- SYNE2 (spectrin repeat containing nuclear envelope protein 2)
- UBA6 (ubiquitin like modifier activating enzyme 6)
- ABHD2 (abhydrolase domain containing 2, acylglycerol lipase)
- EREG (epiregulin)
- TRIM2 (tripartite motif containing 2)
- HSPA9 (heat shock protein family A (Hsp70) member 9)
- EHF (ETS homologous factor)
- APLP2 (amyloid beta precursor like protein 2)
- MUC13 (mucin 13, cell surface associated)
- KMT2E (lysine methyltransferase 2E (inactive))
- ARHGAP21 (Rho GTPase activating protein 21)
- SOX9 (SRY-box transcription factor 9)
- HELZ (helicase with zinc finger)
- ARIH1 (ariadne RBR E3 ubiquitin protein ligase 1)
- MLEC (malectin)
- SIK3 (SIK family kinase 3)

Decreased expression (100):
- TMSB10 (thymosin beta 10)
- TPT1 (tumor protein, translationally-controlled 1)
- RPLP1 (ribosomal protein lateral stalk subunit P1)
- RPL35A (ribosomal protein L35a)
- PRSS3 (serine protease 3)
- RNF43 (ring finger protein 43)
- CD55 (CD55 molecule (Cromer blood group))
- LOC112694756 (uncharaterized LOC112694756)
- NPSR1 (neuropeptide S receptor 1)
- PTPRR (protein tyrosine phosphatase receptor type R)
- RRBP1 (ribosome binding protein 1)
- MON2 (MON2 regulator of endosome-to-Golgi trafficking)
- RPL34 (ribosomal protein L34)
- RPS6 (ribosomal protein S6)
- PARP4 (poly(ADP-ribose) polymerase family member 4)
- HMGB1 (high mobility group box 1)
- RPS24 (ribosomal protein S24)
- RPL23 (ribosomal protein L23)
- TMEM45B (transmembrane protein 45B)
- RPLP2 (ribosomal protein lateral stalk subunit P2)
- ITFG1 (integrin alpha FG-GAP repeat containing 1)
- RPL9 (ribosomal protein L9)
- ONECUT3 (one cut homeobox 3)
- FTH1 (ferritin heavy chain 1)
- RPL26 (ribosomal protein L26)
- AGR2 (anterior gradient 2, protein disulphide isomerase family member)
- CCND1 (cyclin D1)
- OGA (O-GlcNAcase)
- RPL38 (ribosomal protein L38)
- TAF1D (TATA-box binding protein associated factor, RNA polymerase I subunit D)
- NF1 (neurofibromin 1)
- MDM2 (MDM2 proto-oncogene)
- RPL12 (ribosomal protein L12)
- SENP5 (SUMO specific peptidase 5)
- IER3 (immediate early response 3)
- KCNK1 (potassium two pore domain channel subfamily K member 1)
- BTBD9 (BTB domain containing 9)
- PRAG1 (PEAK1 related, kinase-activating pseudokinase 1)
- ZNF33A (zinc finger protein 33A)
- RPL4 (ribosomal protein L4)
- KDM3A (lysine demethylase 3A)
- TSPAN8 (tetraspanin 8)
- RPS27A (ribosomal protein S27a)
- TBC1D22A (TBC1 domain family member 22A)
- RBM25 (RNA binding motif protein 25)
- ARF1 (ARF GTPase 1)
- NFX1 (nuclear transcription factor, X-box binding 1)
- RPL27 (ribosomal protein L27)
- RPL19 (ribosomal protein L19)
- BCKDHB (branched chain keto acid dehydrogenase E1 subunit beta)
- DGKD (diacylglycerol kinase delta)
- ICA1 (islet cell autoantigen 1)
- RPS21 (ribosomal protein S21)
- POF1B (POF1B actin binding protein)
- CAB39 (calcium binding protein 39)
- DERA (deoxyribose-phosphate aldolase)
- XPC (XPC complex subunit, DNA damage recognition and repair factor)
- KLF5 (KLF transcription factor 5)
- METTL15 (methyltransferase 15, mitochondrial 12S rRNA N4-cytidine)
- MT2A (metallothionein 2A)
- HNRNPAB (heterogeneous nuclear ribonucleoprotein A/B)
- EEF1B2 (eukaryotic translation elongation factor 1 beta 2)
- RANBP17 (RAN binding protein 17)
- RPS19 (ribosomal protein S19)
- FBXO34 (F-box protein 34)
- RPL35 (ribosomal protein L35)
- ABLIM1 (actin binding LIM protein 1)
- ZMYND8 (zinc finger MYND-type containing 8)
- PHF3 (PHD finger protein 3)
- RPL30 (ribosomal protein L30)
- TNS4 (tensin 4)
- GNAS (GNAS complex locus)
- HNRNPD (heterogeneous nuclear ribonucleoprotein D)
- NOSTRIN (nitric oxide synthase trafficking)
- DLG1 (discs large MAGUK scaffold protein 1)
- RAD21 (RAD21 cohesin complex component)
- NFIA (nuclear factor I A)
- NSRP1 (nuclear speckle splicing regulatory protein 1)
- EIF5B (eukaryotic translation initiation factor 5B)
- ERCC6L2 (ERCC excision repair 6 like 2)
- GCLC (glutamate-cysteine ligase catalytic subunit)
- PCNX2 (pecanex 2)
- ITGB4 (integrin subunit beta 4)
- ANAPC5 (anaphase promoting complex subunit 5)
- CD44 (CD44 molecule (IN blood group))
- RAD51B (RAD51 paralog B)
- AHNAK (AHNAK nucleoprotein)
- SLF2 (SMC5/6 complex localization factor 2)
- RPS20 (ribosomal protein S20)
- ASCC3 (activating signal cointegrator 1 complex subunit 3)
- TPTEP2-CSNK1E (TPTEP2-CSNK1E readthrough)
- PPP4R3B (protein phosphatase 4 regulatory subunit 3B)
- DNAH14 (dynein axonemal heavy chain 14)
- PPARG (peroxisome proliferator activated receptor gamma)
- CTNND1 (catenin delta 1)
- AP3B1 (adaptor related protein complex 3 subunit beta 1)
- TAX1BP1 (Tax1 binding protein 1)
- SMYD3 (SET and MYND domain containing 3)
- HMGB2 (high mobility group box 2)
- SCMH1 (Scm polycomb group protein homolog 1)
